# HSF5

Organism: Homo sapiens
Source: Harmonizome dataset LINCS L1000 CMAP CRISPR Knockout Consensus Signatures
Set type: gene perturbation
Association: gene-gene associations by differential expression of gene A following perturbation of gene B
Measurement: gene expression by L1000 assay

heat shock transcription factor family member 5.  (NCBI Entrez Gene Database, 124535)

Increased expression (250):
SPARC, NRN1, UCHL1, ADH1B, PAN2, EIF5A, SELL, FABP5, RPA3, ARHGAP15, BHLHE41, APOBEC3G, CD48, CD52, CFI, PTK2, AKAP12, ADD3, LPAR6, TIMM8B, TNFSF10, TMT1A, FIS1, PADI2, FABP7,
GIMAP6, TUBA1A, SSBP2, RNF144A, CRIP2, ALB, CXCL12, GGH, RGS1, CPVL, CYB5A, THBS1, KRT5, GUCY1A1, ALOX15B, SSPN, DNTT, CD59, LRRC17, TM4SF1, FAM171A1, HAT1, ITM2A, TP53TG1, CDH6,
IQGAP2, IFI44L, HPGD, KCNS3, CHI3L1, BEX4, TXNDC9, NSL1, RNF128, NPY1R, XIC, CDCA4, DOK5, TSNAX, ATRAID, CEP15, OAS1, UGP2, HTRA1, FBXO11, DCXR, DYRK4, GLDC, SOX11, MRPL40,
PRKAR2B, KLF2, STK10, GPR65, APOC1, CYBRD1, AKR1C3, CLMN, ICAM2, THBS2, RPL26L1, PLSCR3, GPX1, DAPK1, CPB2, IL16, SELENOW, NHP2, SLC5A6, GSPT2, SCGB1D2, PXMP4, NSG1, PFDN5, MSMO1,
CAPN3, F3, ADK, IFITM1, HILPDA, ELOVL5, GINS1, S100B, EPAS1, SIVA1, HMMR, CHCHD7, NDUFB1, ANG, TEX10, ASPN, HINT1, NXT1, FXYD1, CRELD2, MBOAT7, TCEAL9, NMB, SERHL2, CLEC7A,
IFT46, MT1E, NQO1, EGR2, CP, MRPL19, FCMR, AQP9, LAGE3, TYRP1, F2R, IL1RAP, VCAN, METTL5, PDE4DIP, PDIA3, IL17RB, PLN, SIRT3, CYP4B1, MRPL57, PDZD2, BCL11B, PRIM1, LY96,
NPIPB3, SLC4A4, ABHD11, BAMBI, PECR, SLN, CDH2, AHCY, RPP40, DKK3, SALL2, SNRPG, FOXG1, ADRA2A, ADAT1, VWA5A, SORL1, ADH5, MPHOSPH8, FHIT, STK38L, AK4, GNAS, MYBPC1, ADO,
TAGLN2, ICAM3, PLGRKT, ARPC1A, MRPL23, GYPC, FKBP1B, ARPC5, ITGA4, CD300A, AQP1, CCNG1, RPS14P3, RPS9, CETN2, TRMT2B, ARID4A, SDF2L1, LIPT1, GPR183, HS3ST2, GCA, SIRT5, GUSBP3, PDLIM1,
KLK5, MYH10, MRPS33, MANSC1, TSPAN13, CD86, ROBO1, LDLRAD4, NTAQ1, RCN2, MAGED1, ERGIC2, POLR2L, NDUFB3, LMO3, AZGP1, DHCR7, TMEM187, MDK, SPON1, NME5, RNF125, NMU, IFITM3, RIPOR2,
ECM2, PHACTR1, OAS2, ACTN2, MAT2B, SRPX, TMEM223, MRPL17, PIGP, ATP5F1C, FAM162A, MAGT1, DNAJA3, SNAP29, RPS5, FRZB, MEOX2, TMSB15A, ADIPOQ, MEPCE, HMGCS1, SMYD2, MUC5AC, MT1G, OCRL

Decreased expression (250):
MAP7, XPO7, CHAC1, IRS1, HS2ST1, CTSZ, MGLL, CXCL1, APOD, TMEM176B, ADGRG6, ALOX5AP, PLPP2, MMP12, STXBP2, AMOTL2, BMP4, SRGN, HSPA4L, MAP3K5, KBTBD11, CITED2, ELANE, EEF1A2, BSG,
SLC38A1, AMIGO2, CXCL5, TFF3, OSR2, AZU1, BCL2L1, WFDC1, CA12, MTCL1, H2BC12, S100A8, ENTPD4, FNDC3B, STIP1, TGM2, MET, BTG1, CTSB, ADCY9, SIAH2, BPGM, RHOBTB3, BDNF, BEX1,
S100A11, OGT, PERP, GRB14, ARID1A, RPS4Y1, PHACTR2, HSPB1, STC1, SLC39A8, TPD52L1, XK, C1QB, SLC75A1, GNA11, SIK1, QPCT, CTSL, NFATC3, SLITRK5, SETBP1, NBPF10, MTUS1, CHGB, YES1,
CCN2, CALB1, SLC39A6, MEST, TMCC2, UGT8, SLC7A5, ACTB, ABCA2, FOXF1, HNRNPA0, CFD, LMAN1, GULP1, RFTN1, TNFRSF10B, EFHD1, SS18, EPS8L2, VAMP8, PAEP, ACTN4, HSPB8, SLC4A1, PSAT1,
SLC7A11, EGR1, EREG, RAB5C, RND3, PROCR, LPP, OSBPL10, ACIN1, MYO6, PDE4D, RNF19B, TM4SF20, RAB25, PMP22, CLU, MFHAS1, HMOX1, KLK11, PSD3, NAV3, CD163, VLDLR, ZCCHC8, TBL1X,
DNAJC6, RHOF, SH2D4A, ELP1, GJA1, MITF, GATA6, TTC39A, PLEK2, MID1IP1, CCT3, YTHDC1, CYBA, DRAM1, VEGFA, SLIT2, CXCL6, NECTIN3, LRRC59, LAMB3, CPD, PLPP3, DUSP5, MCM2, TACSTD2,
CCNA2, SLC31A2, SETD5, DLG1, ARL4A, GUCY2C, MAN1A1, AOPEP, ALAS2, TAP1, CDC34, CDA, MUC5B, CCDC68, HSPA1A, PUDP, KDM7A, NIT1, OLFM4, PRRC2B, NEAT1, NPC1, MVP, DUSP10, METRN,
HSPA9, COTL1, PARVA, TARS1, DNAJB2, ASNS, PBX1, EPHA2, DNMT1, PRTN3, C1QA, RAPGEF2, ECPAS, AHCYL1, SUSD6, TGFB2, ESR1, MYL9, GADD45A, SEC14L1, SDHAP1, CLIP1, BMP6, AGRN, TNKS,
CDK8, STS, NSMF, IGF2R, SNTB1, NCOA3, PLXNB2, H1-0, GPSM2, TAF15, PTCH1, TRPS1, ALAS1, SERPINB5, ZNF768, TMEM158, FAM50A, TRIB3, CRISP3, SLC4A2, RCAN1, JMJD6, SNAP25, H2BC5, CST4,
PLCB4, SPRED2, SERPINB4, S100P, SIGMAR1, TPBG, PRPF3, SLCO1B3, DDX3X, ARHGEF10, CA2, SERPING1, FHL2, EIF1AY, SDHA, YOD1, P2RX5, GRINA, HTATIP2, FUT1, GAS6, MED1, ZBTB38, DDAH1, CTH

Link: https://ncbi.nlm.nih.gov/gene/124535
